Organism: Homo sapiens
Source: Harmonizome dataset NIBR DRUG-seq U2OS MoA Box Gene Expression Profiles
Set type: drug perturbation
Association: gene-drug perturbation associations by differential expression of gene following drug perturbation
Measurement: gene expression by RNA-seq

Increased expression (95):
DHRS2, MT2A, MT1E, TUBB4B, DCXR, CLPTM1L, MT1X, TIMP1, PGK1, RPL12, SLC25A21, NBEAL1, MT1H, TMSB10, CCDC85B, CALM1, RNASEH2C, PRDX1, GPX4, TUBB2B, LOC112694756, S100A10, ANXA2, POLR2L, IL18,
SDC4, EEF1D, LAGE3, LDHA, CSF3, ADI1, PSMD12, SERTAD1, MYL12B, TPT1, TXNDC17, HBEGF, RPS28, MCL1, NAA38, RPL28, JPT1, HSP90AA1, BOLA2B, ATP5F1E, RPS8, ANAPC16, RPLP1, RPL19, CA3,
MYL12A, STARD7, EIF4A3, AAMDC, SLC6A8, MAP1LC3B, RPL23, PPDPF, TUBB2A, RPL13A, PNPLA2, CPA4, RPS18, FTL, PLIN5, SLC25A5, TIMP3, IMPDH2, RNF138, HEXIM1, ELOB, RPL4, SOD2, SMIM10L1, RPS13,
RNF181, RPA3, BNIP3, EIF4G2, PPP3CA, RPL36, HMGA1, RPS3A, JUND, ALDH3A2, ACSL3, TOMM20, TCP1, EID1, RPL5, RPS20, EIF4EBP2, TMEM14B, RGS10, SKA3

Decreased expression (226):
TRIP6, PDLIM1, CRYAB, KCNN4, EDN2, CXCL14, SERPINH1, TSPO, HAPLN1, SDC1, TRPM2, COMTD1, CAV1, ID1, AP1M2, PLPP2, KRT75, KLK6, ID3, PCOLCE, SMIM29, SYNGR1, TGM1, CUEDC2, TGFB1I1,
NUPR1, NT5C, MFAP2, AGTRAP, EIF4EBP1, TRIM16, AMIGO2, RPS19BP1, DMKN, APOBEC3B, TNNT2, COMMD4, MMP24, TNNT1, CALB2, KRT15, CLPP, BAIAP2L1, MBOAT7, EIF6, MZT2A, S100A2, QPRT, TUBB, FZD2,
SYTL3, TNNI3, MRPS18B, PHF19, EMP3, LSM7, DNPH1, NME4, ITGB5, PYCR1, IGFBP5, MINDY4, LIMS2, TSPAN4, TGFBI, HDGF, DTYMK, COMT, IL32, CCDC80, HSPBP1, TPM1, C11orf68, TGM2, NPLOC4,
CDK4, SSC4D, FIBCD1, PLK2, BABAM2, OLFML3, DTX3, LY6K, TAGLN, MAB21L4, KRT7, LSM4, PPP1R14B, MAGED1, THY1, PEF1, SUGCT, FLT3LG, IFITM2, IQSEC2, ACOT2, FXYD6-FXYD2, TRIB3, TMEM37, NECTIN2,
MRPL30, ALPL, VPS28, HOXC11, PPM1M, CCDC9B, GPC1, PHGDH, CUTA, SHMT2, KRTAP2-3, CHAC1, TIMCC, CUEDC1, HIRIP3, PLP2, POMZP3, GSG1, ARL2, SYTL1, LSR, IGFBP6, KRT34, GSTM4, CGB8,
AP1S1, CDA, CYB561, HRCT1, CNPY3, C1orf122, TNS3, GTF3C6, UNC13D, CHD3, AOX1, TIMM13, YDJC, SUV39H1, KCNMA1, HAPLN3, RBM14-RBM4, MCM3, INPP5D, PXDN, NTHL1, CTSC, MZT2B, ZNF32, GATB,
DPP7, SCRN2, FXYD5, RABAC1, MEX3A, CHRNB1, FES, JPH3, TXNRD2, CRABP2, STOML2, UPP1, ECH1, FBXO2, PRSS2, CENPM, ANXA3, SACK1H, SPTB, IRAK1, PAFAH1B3, UROD, FCGRT, ATP5F1D, NAT14,
UNC93B1, PDLIM2, TSSC4, BIRC7, DIPK1B, SPNS1, TSKU, LYPD1, ALDH1B1, MSLN, BIN1, CAPNS1, LAYN, PKP3, ZFP64, NDUFAF8, SH3BP1, MISP, PNMA6A, ARSI, PLAUR, SLC6A9, ATP5MC1, BIRC5, EEF1A2,
DXO, RGS9BP, FLOT1, UBL4A, TIMM50, SMPDL3B, OTUB2, ZNF579, CC2D1A, TRIM47, BMP4, RYR1, TNPO2, CLMB, ADORA1, CREB3L1, KCNIP3, NUP62, VSTM1, NPEPL1, LRRC20, MRPL4, RAD51D, UBAP2L, SLC7A11,
COMMD7

Set: AE-32-DP61_0.1uM
Dose=0.1uM, Cpi-203, BRD4 gene inhibitor targeting BRD4 (Novartis, 71291068)
Link: https://pubchem.ncbi.nlm.nih.gov/compound/71291068
